Organism: Homo sapiens
Source: Harmonizome dataset LINCS L1000 CMAP Chemical Perturbation Consensus Signatures
Set type: small molecule perturbation
Association: gene-small molecule associations by differential expression of gene following small molecule perturbation
Measurement: gene expression by L1000 assay

Increased expression (6):
- LRRN2 (leucine rich repeat neuronal 2)
- DCUN1D4 (defective in cullin neddylation 1 domain containing 4)
- ARMCX4 (armadillo repeat containing X-linked 4)
- UBA5 (ubiquitin like modifier activating enzyme 5)
- PPP2R3A (protein phosphatase 2 regulatory subunit B''alpha)
- ZNF556 (zinc finger protein 556)

Decreased expression (8):
NUP85, EPHB2, ADIRF, OLFM4, NOX1, CDH17, GARRE1, WBP2

Set: BRD-K34407242
